MGS356 Human adult quad insulin resistant post hec tzd PPAR gamma ligand treated 3mo v healthy GSE13070
Homo sapiens, Enrichr library SysMyo Muscle Gene Sets

Study: GSE13070
Set type: genes differentially expressed in disease samples or models against controls
Resource: http://sys-myo.rhcloud.com/

Down-regulated or lower (97):
NFKBIA, HMGXB4, MYF6, BECN1, TRIM63, DORIP1, PER1, RMI1, HSPBAP1, PHF3, EIF4E3, DNA2, THRB, ZC3H6, RHBDF2, PER3, VGLL2, ZNF227, DDIT4, HEATR5B, GCNT3, TMEM131L, GAB1, DNAAF9, FOXD1-AS1,
WDSUB1, CHKB-DT, MYO1G, CLDN5, UCP3, CHCHD6, TBC1D8, FBXW7, APPL2, TESK2, IRS1, LMOD2, MGME1, ATP5MC2P1, GADD45G, SRR, SLC19A2, ARL16, UBE2D1, RETREG1, PPP1R15A, MIA2, FGD4, IRF2BP2, LINC01204,
SIRT4, CIART, EIF2AK3, FBXL20, GNG7, ATG14, VGLL4, TFIP11, PDZRN3, IRS2, FLRT3, SEMA6D, PIK3IP1, APLNR, ARRDC2, RP11-67L2.2, FRAT1, SLC12A2, EYA1, CEP85, GLCCI1, PDK4, DENND2C, OSBPL9, OTUD1,
CRYGB, ATP2C1, CITED2, FBXO32, PDCL, PRDM4, DBP, CREBRF, PRSS23, NR1D1, TXNIP, KIZ, VPS8, PDCD5, ZNF671, GPR107, ADAM19, ZNF793, KCNJ2, CDCA7L, SAMD13, MED30
